Bivalirudin
Homo sapiens, Enrichr library LINCS L1000 Chem Pert Consensus Sigs

Set type: genes differentially expressed after treatment with a drug or compound
Resource: https://maayanlab.cloud/sigcom-lincs/#/Download

Up-regulated or higher (247):
RNASE1, COG7, RETREG3, CFH, RAPGEF5, MYH10, UBE2G2, TGFBI, OLFML3, PPFIBP1, ADGRL2, GJA1, MT1E, A2M, ITM2A, NFASC, SERPINB2, ID4, PLTP, RNF125, ADAM19, COL1A2, COL4A5, GOLGA8H, MLPH,
FMOD, DNAJC7, ARHGDIB, EDN3, TOR3A, DLD, HLA-DRA, MPPED2, LAT2, AQP1, WFDC2, RHOBTB3, PPP1R3C, KRT13, HOXB2, CD40, CYP4B1, SCG5, DNAJC1, BAMBI, EIF3I, NPRL2, ST3GAL5, TNC, AQP4,
TPBG, CDCA4, MTUS1, CXCL2, ATF5, E2F5, RNF167, FOXA1, EHD3, PWP1, SERPINB3, COL4A6, AQP3, SCGB2A1, CSRP1, FANCL, ANGPT1, ACTA1, PTPRD, TACSTD2, HLA-DRB1, BST2, TMPRSS4, JCHAIN, TSPAN13,
RRS1, IFI16, MEIS1, SRPX2, TMBIM4, LUM, CAPN3, NPY1R, GPM6B, FGL2, GPNMB, SCNN1B, METRN, SPARC, APOL2, CXCL14, RAB27A, CARMIL1, HP, P4HTM, PARM1, IDO1, TRMT2B, ENTPD3, TPPP3,
SELENOP, IFI27, ATP2B4, LPCAT1, LAMA4, LAMB1, OLFM1, TCF4, MFAP2, COL5A2, COXFA4L2, MEOX2, JPT2, APOBEC3G, NRCAM, TNNT1, GREB1, DICER1, LMO2, COL6A2, COL3A1, MAGI2, SDC2, FUCA1, LY75,
ACP5, MT1F, SLC2A10, RXYLT1, PSMD4, FXYD1, CNR1, TMED9, CP, PDGFRL, CADM1, FABP7, CIAPIN1, CFI, COPS7A, HPGD, EDNRB, DMD, TCTA, CARHSP1, IFITM1, APOL1, HDAC1, NDRG2, CYB5R1,
BAD, SCEL, GLUL, NCALD, ECM1, MMP9, PDLIM3, ADAM28, ENPP4, DLGAP5, ESR1, LAMP5, TCIM, MS4A1, PODXL, DLST, SFTPC, CXCL3, CD74, COL21A1, DNAJA3, SASH1, SERPINB4, SRSF5, PLEKHA5,
MCUR1, TPD52, GSTP1, IL13RA2, CLEC2B, CDC20, ENPP2, PROM1, TWIST1, FKBP2, SIX1, SLC17A6, ZNF652, C1QTNF3, TOX, MECOM, DIRAS3, RGS4, MYBPC1, GPR37, GALC, SLC39A8, FZD6, RHOH, GRIA2,
SMAD1, HLA-DPA1, HS3ST1, C1R, HCLS1, U2AF1, TRAF5, CD320, MMP11, SERPINB9, RFTN1, MSX1, PTPN13, IGF1, CRIP2, TFPI, PGK1, UCHL1, INSR, SOX17, COQ8A, VCP, PRPF19, TFPI2, LGALS3BP,
PDGFD, GALNT7, TNFAIP2, CNTNAP2, SSBP2, HSPA2, ERAP2, TRIM36, MBOAT7, FRZB, SIK1, RTN2, GBP1, RAB25, MPZL2, PPM1H, HIBCH, DIO1, BCHE, ELAVL1, FUT8, NPIPB3

Down-regulated or lower (248):
ID2, SFRP1, DSP, PDZK1IP1, ROCK2, PPP1R15A, SPTSSA, FERMT1, VIL1, SPART, SLC2A3, ABLIM1, CSGALNACT1, IL6ST, MSRA, FABP4, PRTN3, CDA, GPX4, REG1B, CAMK2N1, JUND, PRRG1, EMP3, PLIN2,
TPSB2, CD55, TIMP4, CTNNB1, MEX3D, SH3BP4, RPS4Y1, TMEM38B, RCHY1, KLF4, TM4SF20, RGCC, LEPROTL1, BSG, CRYL1, TOB1, DEGS1, FHL1, RARRES1, DACH1, OPRPN, ITGAM, FST, PRKCZ, NRIP1,
TIMM22, CD36, FOSB, NT5DC2, TNIK, KRT14, PLAAT3, DIPK1A, ZFPM2, PHYH, ARL4A, STXBP2, TGFBR2, MCTP1, WTAP, SDC4, CCR2, GLUD1, SCAND1, CMPK1, OSBPL1A, ATF3, MMD, GABRP, CCNI,
ANXA13, IARS2, ARG2, SLC5A6, SORT1, PIP, ASAP2, PLAC8, TLR4, CDH17, APBA2, SIRT3, PRKCA, CXADR, CTSZ, BACE2, DAD1, TFF1, EREG, SOAT1, PLAU, UBE2D1, LIMCH1, SPINK4, UGT2B28,
MICAL2, RGS2, KRT23, SLC3A1, ASB13, PPARG, CFD, ADIPOQ, S100A10, JUP, PLPPR1, KRT18, ZYX, WSB2, YBX1, MGAM, ACSL3, TGIF1, LTF, C4BPB, PDCD4, LGALS4, CGA, PSMF1, GABRE,
GADD45A, MAPKAPK3, SOX9, HERPUD1, EVI5, VAMP8, TMEM158, USH1C, FTH1, ARHGAP29, SYNM, ANXA4, KDM6B, SMAD3, LPL, NUSAP1, UFM1, HTRA1, HMGCS2, NACC2, CEBPB, TM4SF1, DHRS3, PMP22, KLF13,
NKX3-1, PIEZO1, IL17RB, MAP4K4, S100A8, PPP3CA, GSDME, CD9, CD52, ZBTB18, ANXA3, PDZK1, COMP, ANXA1, TRIM16, ALG8, ELANE, COCH, UAP1, RBKS, TNFRSF10B, KLHL21, HGF, IL10RA, MRPL11,
DCXR, GSTM3, APOM, DENND5A, ABCC3, PDGFC, CES2, ITGBL1, S100A4, LAPTM4B, CHMP4A, HSPA1A, GNA11, NCK1, PALM, NPTX1, ACSL1, MAMLD1, CRISPLD2, CLU, TFRC, CHIC2, ADAM9, WASHC3, CYP1B1,
DAP, CBS, CTSG, ASS1, PYCARD, LPIN2, TUBB2A, AREG, CCN3, NFIL3, MGST3, SCML1, ARRB2, HPCAL1, RBP4, LAMA3, TSPAN4, NVL, MPO, NELL2, TOX3, SOX11, SLC39A14, IMPA2, AZU1,
IL7R, TPSAB1, STC2, PCK1, JMJD1C, CSF3R, CCNG2, SLC26A3, LSM5, DCTN6, ITGAV, PDE3B, LIPA, TNFRSF11B, COTL1, SMYD2, ALDH1A1, PAK1, LRCH4, OLFM4, BMP4, SLC38A1, CHRDL1
